Organism: Homo sapiens
Source: Harmonizome dataset NIBR DRUG-seq U2OS MoA Box Gene Expression Profiles
Set type: drug perturbation
Association: gene-drug perturbation associations by differential expression of gene following drug perturbation
Measurement: gene expression by RNA-seq

Increased expression (1):
RHOG

Gene set: BD-82-NF37_1uM
Dose=1uM (Novartis)
